BD-38-QC39_10uM
Homo sapiens, Harmonizome dataset NIBR DRUG-seq U2OS MoA Box Gene Expression Profiles

Dose=10uM, Chelerythrine, Apoptosis Inducers;Protein Kinase C (PKC) Inhibitors;Rho GTPase Inhibitors;Bcl-xl Inhibitors;P2X7 Receptor Antagonists targeting BCL2L1, P2RX7 (Novartis, 2703)

Link: https://pubchem.ncbi.nlm.nih.gov/compound/2703
Set type: drug perturbation
Association: gene-drug perturbation associations by differential expression of gene following drug perturbation
Measurement: gene expression by RNA-seq

Increased expression (905):
UPP1 MT2A IL33R PRR9 ATF4 SSR3 ESM1 TRIB3 SQSTM1 SERPINB2 SMAGP EIF1 FRMD6 OCIAD2 PEA15 MMP3 SLC3A2 GLRX MT1E TM4SF1 FOXD1 SPRR2D CHRNA9 IL1A MYCT1
HSPA6 SLC1A5 HMGA1 SPRR2A TMSB10 DCDC2C NUPR1 SLC7A5 HRNR BCL2A1 SPHK1 CCND2 AUP1 G0S2 TMBIM6 SH2D2A SPINK1 RPL38 GSTO1 MMP1 IMP4 SIGLEC15 RACK1 KISS1 FTH1
ANKRD11 LY96 RPL19 RSL24D1 EMG1 TIMP1 RPL4 SLC25A37 TNFRSF12A CCL3 IER2 SPNS1 PPIF CD63 HMOX1 GPANK1 LY6K ETV4 RPL26 KRT34 PHLDA2 S100P SUN3 ATP6V0B TMEM156
XBP1 RPL37 TOMM5 CD44 SCG5 RBCK1 WDR45 CASP4 EEF1AKMT4 ITGB5 CEBPB FOSL1 SESN2 PHC2 RPS2 UBALD2 PPP1R15A IL24 RPL35A MYC SOD2 RPL29 CDC42EP1 CD59 TUBA1C
AIMP2 SERP1 MFSD2B ROBO4 RPS24 CDPF1 CLIC1 MYEOV RPL9 LETM2 PPY COX19 VSTM1 MAFF CCN2 ISG20 MRPL15 RHOF CYSTM1 TXNL4B ARC KCNMA1 SLC52A2 MMP10 PPP1R18
GCNA RNASE7 TRPM2 MT1X OSCAR YRDC EVA1A DUSP12 PLEKHB2 CTPS1 YBX3 PLAUR GABARAPL1 OAF NOP10 PPP3CA GDF15 CSRP1 TRAF1 SCN4A FAM107B CRYAB SERTAD1 NME1 SLC25A21
RPS19BP1 DDIT3 EHD1 ERCC1 VGF EIF4EBP1 RPL23 KRTAP2-3 CSNK1E MT1H CXCL8 TXNRD1 LAMB3 SLAMF9 AEN PTX3 NFKB2 NEDD4L EIF3D EXOSC4 HGS BTN3A3 CXCL3 DUSP5 HBA2
TOMM34 NOP16 PTPN7 PYCR1 CXXC1 DPH2 TRMT61A PYURF RPS13 OSBP2 PPIB EMP1 VMA21 XAGE1A TRPV2 AVPI1 LAMA1 SLC43A3 ASB1 MAP2K3 SERINC3 SAA2 PRR13 NME2 NFKBIE
PFDN2 TRNP1 SAP18 TATDN2 DUSP2 HLA-E LTBR PLIN2 WDR74 UROD ZFAND2A NRIP3 MCFD2 ATG101 CAMK2N1 BATF3 RNF7 GLIPR1 HERPUD1 SLIRP NFE2L1 MOGAT1 UBC C11orf68 HCLS1
SH2D5 SDC4 KCNG1 SNU13 MDH2 LPXN LYPLA2 KIFC3 TTC9B TPST1 TEAD4 COPRS PDLIM4 POLR1D GOLT1A CHURC1-FNTB PSMB7 ARF4 RHOC SPANXA1 SIGMAR1 CHAC1 FAM241B RFTN1 REEP5
NLRP3 MRPS17 RELB VASP UFM1 PDCD2 DGKD VPS25 IL11 SERF2 VGLL3 MAP1LC3B2 ARHGAP22 AGO2 MCL1 ARHGEF2 ALG3 PLK3 DUSP7 EBNA1BP2 SLC25A19 EEF1B2 COX5A SURF2 GNG11
FRG2 SLAMF7 HSPA1B TNIP1 FOSB PSMA5 MILR1 CEBPG SRPRB PRDX4 CCL20 ATIC NDUFA6 MPP4 SUPT4H1 CSTA OLAH RGMB EMC3 RAC2 DDIT4 RNF114 AREG SERPINB8 RPS27A
RPL22 ETV5 MMP9 ATP6V0E1 PELO UCK2 CORO2B BOLA2B BAK1 FTL LBHD1 SOWAHC HSPA1A BIRC3 RNASEK CACNA2D4 SYNGR2 GADD45A CLEC1B CSF2 SPCS3 ESRRA RPL31 SEC61G RRP12
DESI2 NDUFAF2 SYTL3 NFKBIB HPCAL1 SPANXB1 PLEK2 PSMD2 IER3 SMOX FLCN BEX2 TMEM167B KLHL21 RTN4 CA2 ITGA2 HMGXB3 TPD52L2 SLC6A8 DGAT2 DOK5 PRMT5 RSL1D1 TRIM25
NOAZFP DMAC1 ALOXE3 ARL14 AMIGO2 NDUFAB1 EIF2B2 MRPL37 ZNF697 FLNC MAFG SH2B3 POLE3 TM4SF19 UBE2D3 NOP2 IRGM NDUFC1 SACK1G COX7A2L MYL12A RAB39B RPS6 NPM3 ITPRIP
MRPS25 CSNK2B AK2 RPL36AL ZNRD2 BRD4 SBSN TMBIM1 SYPL1 MFSD12 DRC4 RPL27 URM1 C1orf216 MANBAL NTRK1 MRPL51 SNRPB2 PIK3R6 MRPS23 AGPAT1 COMMD5 DNMBP SRXN1 PRDX5
SMIM26 RABEPK TMEM158 PSMG3 ZNF598 ARPC5L YWHAB LTAP1 EIF3G JOSD1 ZNF410 MYO5B RPS25 NDRG1 CIAO2B ZFP36L1 NCBP2AS2 KLF16 FMNL1 MRPS2 NDUFAF4 IFITM2 RPL14 PDRG1 PRDM1
BTG1 MON1A ANTXR2 ADAMTS17 TGM2 QSOX1 ATP1A4 GPAT4 PTRH2 PSMB8 NDUFV2 TWNK NME1-NME2 RNF145 ERRFI1 LMO2 ABCG1 ABHD14B DPM2 ELOA EXOSC5 RGS2 LARP1 PNO1 CD164
FZD8 MAFK TMEM154 GRINA TFE3 B4GALT2 VEPH1 KLF2 MTHFD2 NAGPA SNAI1 DCLK1 TRMU CHIC2 PAX2 FAM241A NUDT21 RPL15 NOTCH2NLC ELOVL1 FOS MGLL MSX1 BYSL HEBP2
COMT STX3 RNASEH2A PSMB1 PITPNC1 ZNF593 TMEM120B SPRED3 CST7 TNFAIP1 CD163L1 LIMD2 GRAMD1B ABHD2 PDCD11 GART TRIM47 ADM FRMD4A BROX C19orf12 INSL4 PIM3 KCNH8 RAB5IF
MPLKIP BEST3 PHB2 SH3BGRL3 MLKL RRP9 MCTP1 N4BP3 ACOT4 RPLP2 ATP1B3 CDV3 MRPS15 FCRLB ALPL MORN4 JAGN1 IFFO1 MRPL21 COA4 SLC35C1 EPC1 DLL3 VAT1 MTMR14
POMGNT1 GMFG GNG12 EMP3 RHEBL1 EIF5A2 PSMB3 CD274 ARHGEF18 IGFBP4 RPS21 CNPY2 B4GALT5 FAM177B RPL22L1 COL6A3 SPX ST6GALNAC4 STEAP1 ITPRIPL2 TP53RK PRKCE PSMG4 ARFGAP1 BUB3
TSC22D3 RNF181 CCT4 B3GNT5 KIF3B PES1 RAB11FIP5 USP36 MARVELD1 SPCS1 MAP1LC3B TMOD1 MARCO PLAU SAMD4A CHST2 DCTN5 AURKAIP1 MED8 CREB5 BOLA3 MBD1 FBXO17 SLC20A1 DVL1
NOP53 TMEM33 MAPKAPK3 UFD1 RCL1 CATSPER1 ZNF853 KIF9 ARHGAP1 RND1 CLIC4 ADGRE1 BAG1 CNBP NFKBIL1 ABI3 SELENOS ETF1 SPOCD1 EEF1G GADD45GIP1 NAV3 DLGAP4 HES7 SNX8
TAGLN3 FURIN ZNF622 EMC7 RCC2 MED10 STC2 KLHDC7B MAD2L1BP SLC38A1 SIKE1 GPAT3 TAF1D SGK1 PLPP5 ASNS EIF4G1 SEC14L3 PRICKLE1 IFRD2 LRFN4 LY6E VCX2 POMP GHITM
EIF1B DPP8 OSER1 RBM39 UBE2A PCID2 BAG3 GTPBP2 WIPI2 KLHL42 NKIRAS2 EXT1 SLC6A15 FABP5 CNIH1 TMED3 HSPBAP1 SMIM13 BLOC1S2 FAU RPL39L CD68 RGS4 SEMA7A DGKI
MDFI GTPBP1 PXDN CTSB ZNF710 ROBO3 SETD7 BEX4 GMNN MAZ AK8 SLCO4A1 DCAF12 MCRIP1 CYP1A1 NDUFB9 NOL7 MRTO4 NOSIP ARHGAP18 ADAMTS6 MCTS1 TIE1 MRPL52 SAMD8
SLC35F2 CNRIP1 CISD1 RPL10L TMEM185B MAPRE2 ZNF787 ASPNAT MOK BET1L MAX ANKRD1 SLC25A38 FAM177A1 RNF113A VTA1 SLC10A3 DOCK4 KRT18 DHRS7 PSMC4 MRPL35 TNFAIP3 NOL6 PPCDC
TJAP1 CSRNP1 FASTKD4 CT45A8 PLXNA2 PTHLH RBM19 CPLX1 LRRFIP1 TRIML2 AATF SP140 AIMP1 INPP1 TIMM9 CARD9 CC2D2A RND3 OARD1 MRPS18C EIF3K BFAR TMEM150A SLC43A1 VPS37B
SYS1 PFDN5 TRIB1 DUSP10 MRPL32 SNRPD3 HMGA2 DERL1 FGF13 NR0B1 HMOX2 KLF10 ANKH COL22A1 PLEC TNFAIP8L2-SCNM1 ALKBH2 NOB1 TLCD1 UTP25 VEGFA ZDHHC21 SLC25A33 PSMB2 FXYD5
FLYWCH1 RNF10 SPRR2B PRR5 ANAPC13 PCMT1 DAB2 LAIR2 PTPN18 PROCR SLC9B2 USP48 PTK2 RAB35 NAA50 C11orf98 CBX6 RPP21 MKNK2 ST3GAL1 SHMT2 SNX5 SOCS4 PDE4DIP ZFYVE27
SRGN RPL39 CCNO ERN1 SEC11C CCDC86 FGF5 ARHGAP23 ITPA AOX1 FGF1 B4GALT7 DHX34 ENG GDPD5 FBXO32 TSPAN5 PIN4 SRC ACTN1 ZFAND3 FOXK1 ITPKC COG3 BCAR3
TLCD5 PRKAA1 SLC16A6 IL1RAPL1 THSD4 NR4A1 OSGIN1 ATP5F1C NPC1 HRK AK1 SIRT6 PMAIP1 RELA SUPT5H R3HDM4 HBA1 GOSR2 AFAP1 EPHA2 IL6R TIMM8A PIGH LMO4 C1orf56
NOLC1 FAM167A SLC30A3 TOR4A PSMD4 KIF21B FDX1 UTP3 SIM2 SYP ITGA5 NDUFB4 CD55 CYTH2 MT1G INO80E WDR36 GOLGA7B RBM38 HSPA9 DDX56 MRPL36 SPANXA2 RPS29 SYNJ2
EIF5 NDUFC2 TFPT ARF6 RGS10 MOSMO NSUN4 HAX1 YKT6 KHDRBS3 TGFBRAP1 MUC12 POLR3E BZW1 STX1A SEC61A1 FBRS DUSP3 NR1H2 NOP58 CRACR2A MCRIP2 RNF220 CLCN7 GRPEL2
TNFRSF10B FUBP1 GLRX3 PITHD1 ZMIZ2 SSBP4 BEGAIN UQCRFS1 ETS1 EPAS1 RRAD UBTD1 TRAPPC10 SNRPF SLC27A4 MFN2 SETX SCARB2 CD300LB CDC42EP2 UBIAD1 REXO4 INSC POLDIP2 IFT27
TFPI SNAPC2 AKAP8L POU2F2 SNX11

Decreased expression (1079):
TMSB4X, MAGED1, EDN2, TPM1, PDLIM1, TUBB, DTYMK, HSPB1, STMN1, KRT17, CENPM, MYL6, COX8A, GSN, TAGLN, CLPTM1L, VPS72, GNAS, SUMO2, PCLO, HAPLN1, AKR7A2, MDK, PHPT1, PDXK,
PDZD2, ARF5, KRT81, BIRC5, PPDPF, FDXR, TRIP6, UCP2, NDUFAF8, GAMT, PAFAH1B3, GPC1, ERG28, APLP1, SNRPN, AP1M2, KRT80, MXD3, DDB2, TNNI3, CDKN3, GSTM4, POLR2J, COL1A1, SIVA1,
RAB34, LOXL4, TK1, PTOV1, KRT75, RBP1, TRAPPC1, CNPY4, VPS28, SYNGR1, TNNT2, REXO2, GNB1, FXYD6-FXYD2, CALM3, PCLAF, CXCL14, CALR, FSTL1, IMPA2, LAMA5, BMP4, HNRNPD, NPC2, LMNA,
ID1, UBE2C, MAGED2, THOC6, ROGDI, CDKN2C, PTMA, LOXL1, SLC12A7, S100A2, LRIG1, TMEM37, HDLBP, C1orf53, DCXR, TPGS2, AP2M1, KIF20A, DGCR6L, SERPINB6, DNAJC8, CPA4, SDR39U1, MYL9, PLCD1,
CPNE1, LRRN1, MRPL30, PDLIM7, CYB5A, C1orf198, CNN1, LAGE3, IFT22, PSRC1, NDN, TCF25, HSD17B4, GPX1, RPLP0, DHRS2, PIF1, EXOC3, HCFC1R1, NF2, PTRHD1, ANXA10, PCOLCE, SPTAN1, SNRNP25,
OLFML3, ALOX5, NAA38, TFDP1, RPS3, ECH1, LMBR1, COL16A1, IDH2, NONO, KTN1, FLOT1, ZCCHC24, CLDN4, LAYN, LGALS1, RABAC1, MARCKSL1, JUND, CST3, CNN3, TBCD, SNRPA, LMCD1, RPL18,
MMP24, A1BG, PALLD, PIMREG, TMEM106C, TIMP3, TMSB15B, F2R, CAPNS1, RNF103-CHMP3, NUCKS1, ZDHHC12, NDUFS2, PNKP, MAB21L4, COMMD4, NREP, GAS6, IGFBP5, CD151, ARHGEF40, PGK1, FES, FOXS1, ITGAE,
NME4, SLC22A17, POLA2, CSDC2, MAGED4B, SSC4D, SAC3D1, BABAM2, CENPF, POLR2L, MCM3, TPI1, URGCP-MRPS24, AKR1B1, TCP11L1, RRM2, PINK1, GUK1, ANO2, MRPL14, SPARC, LIMS2, MICOS10, UQCC2, ACKR3,
XRCC6, SLC25A1, TUBG1, TACC3, MFAP2, HRCT1, EVL, PARD6G, CBX1, ELAVL1, HDGF, DYNLL1, PFDN1, PMM1, ALDH3B1, MYH9, ANP32A, PPM1G, JPT1, RASA4B, ECHS1, TP53I11, ADGRG1, NEDD8, ANAPC15,
FAAP20, PEF1, EPS8L2, ADD1, ESYT1, AFG3L2, DHCR7, TOP2A, ACADVL, FADS2, XPO1, SUN2, ARPC1A, GSTZ1, RAB11FIP4, PGM1, RAB15, THY1, USP5, EEF1A2, LRPAP1, SERPINH1, ARL2, P4HA2, CENPX,
LAPTM4B, ARL4C, ZNHIT1, NT5DC2, YWHAQ, ADGRB2, GXYLT2, GINS2, KANK2, SRP14, GSDMD, MIEN1, LOC112694756, CD70, RNF5, CBX2, JTB, RPS27L, PCBD1, SLC33A2, PDK2, LAMTOR4, PPME1, FAM50A, AMPH,
RTL8C, KREMEN2, L1CAM, DLGAP5, HDGFL2, CCDC85B, NCAPD2, ANAPC11, TNS3, PCBP2, CNN2, STK25, ZNF395, RNF187, RBFA, METTL26, ARVCF, GLIPR2, NEURL1B, UBB, POLR2E, DCTN2, LSM7, SYTL1, MKI67,
NAPRT, NDUFB10, NAXE, FZD2, PPP1CA, TBCB, AURKB, CDK4, CCNI, CCDC167, NFIB, INTS11, CAV1, RARRES2, FOXP1, SH3D19, C1QTNF2, MELK, OST4, TUBB4B, LYPD1, PRC1, DCTN3, MICU1, PXMP2,
RIPOR2, NOTCH3, CCT7, C19orf33, AKIP1, SDC1, SF3B6, INTS4, ST13, ARHGEF39, MN1, KIFC1, SMIM29, PMEPA1, ZNF404, RNPEP, PLCXD1, CDCA2, TCEAL2, CRIP2, SNX17, DNMT1, CDCA4, NTHL1, ACO1,
PRDX1, ECI2, SUGP2, BEX3, MAP2K2, CDCA3, SPAG5, MYL2, TPX2, RBM3, CD81, RTF2, UQCR11, MMP23B, POLR1A, CS, CCNL2, NCAPH2, PDIA4, EIF5AL1, NDUFV1, POMT1, CHCHD5, UBA1, KDM1A,
PPP4C, NES, MICA, NMT2, PBK, SDC3, NME3, MVD, TAF6, PRDX2, SMAD6, KIF4A, ANXA6, ADI1, GNB2, KRT8, TSEN34, SOX4, FIS1, HNRNPAB, MYH10, TMEM256, NDUFA7, ZNF467, SMARCB1,
AP1S1, RAB43, CHD4, CCNB2, FBXO2, SLC25A10, RHOA, OAZ1, DYSF, C1QTNF12, NDUFA2, ALDH7A1, PFKL, JMJD7-PLA2G4B, MOB3B, HNRNPC, CENPA, B4GALNT4, P3H1, METRN, INTS1, WNT5B, NDUFS7, ARL3, TROAP,
TMEM160, DDX41, GPS1, WNT6, MRGBP, PHLDB1, TCEA2, PGP, ACTG1, HSP90AB1, FOXO6, PARK7, PARP2, TMED4, XPC, NXN, CAMK1, MYBL2, ERI3, CALM1, NENF, USP22, CYFIP2, NPPC, SNTA1,
TINAGL1, AURKA, WFS1, CCDC24, RAB26, MOV10, KPNB1, MRPS11, WNT11, KIF18B, PPP2R1A, TRIM28, OGDHL, PKM, DPYSL3, MGMT, TEF, CLIC3, STARD8, ASL, GLO1, ANLN, CKB, TRIM5, FKBP1B,
FOLR2, ZKSCAN2, C1orf122, SPTB, PMF1-BGLAP, TEDC2, STUB1, PHGDH, GLS2, MTA3, MAP4K2, DDAH2, PCSK7, KNSTRN, PPIE, HMGN3, ARL6IP1, WDR62, CDC20, PI4KA, LHPP, TCF7L1, MTHFD1, TNNT1, HAGHL,
NDUFAF3, YIF1B, MVK, TSPAN4, SERPING1, SLC29A4, GALK1, CCDC80, CD99, DPP3, ZWINT, SALL2, GID8, EPHB3, CCNG1, CCDC3, NPPB, MXRA8, HAUS8, CKAP5, CSE1L, CPNE2, CALM2, UBE2L3, ACTR1B,
COL5A1, CPSF1, VKORC1, KLC4, EDIL3, GPC4, ARPC1B, ABHD12, ASAH1, WDR18, BABAM1, NIPSNAP1, PRAME, AP2A1, FIBP, ILF2, CTXN1, TTF2, USP39, ILF3, TIPE1, RPS14, TLN1, BUB1B, NUDT14,
NDUFA11, TIAM2, QPRT, ANXA8L1, FSCN1, MSMO1, HMGB2, MSLN, BAIAP2L1, RACGAP1, FRMD5, UGP2, SPACA6, WBP1, LIMS1, KRT10, UBE2E3, NCAM1, PHF19, SEPTIN6, PLK2, SDK1, SMARCA4, TGFB2, CHST12,
MTCH1, YBX2, PIKFYVE, IGFBP7, POLD1, CRABP2, SEMA3B, DNAJB2, CCM2, CCS, ETHE1, KCNJ3, NDRG3, MICALL2, C19orf81, RAB11FIP1, FCGRT, KDELR3, RAB7B, SAP130, HMGB3, AP1G2, NINJ1, ACCS, UNC13D,
GPAA1, PAPSS1, PALM, TMEM14A, ACTN4, TELO2, POP7, GNAI2, ANAPC16, ATOX1, UBL4A, SKA2, DECR2, HAUS4, EPHB6, EHD2, SMPDL3B, SAFB, POLE, DMAP1, EIF4E2, MLF2, MCRS1, SLBP, TUBA4A,
TRIOBP, UACA, AP4M1, CXXC5, CNDP2, BIRC7, NEK6, BMP1, PRPF31, NDUFS8, PRR11, PKIB, TYMS, CDKN2D, GTSE1, MTG1, SAP30BP, SRMS, RNASEH2C, CDCA8, STAB1, ITGA7, LDLRAD4, COMMD9, ASXL1,
METRNL, ZNF580, ZNF740, SEPTIN3, TMEM98, PER3, SNRPB, DHPS, TP73, PRAG1, ASMTL, SARAF, COTL1, STEAP3, CTNNBIP1, BMP5, RHOBTB3, ATG4B, RNASEH1, TGM1, P4HB, PLEKHG3, FAM193B, ANKRD2, TMCC2,
SUV39H1, KLC1, RASSF7, DHRS4, LUC7L3, CTDSPL, ARFGAP3, OBSL1, RIMS3, PRPF19, EIF4EBP2, ICMT, NANOS3, LCMT1, NTPCR, HJURP, NAP1L4, PSMB5, MUSK, BRICD5, ESPL1, SSNA1, MRPL48, MIB2, C1D,
RNF138, TENM2, MCM6, ADCK5, CCDC102A, CDC42EP3, ANXA11, HADH, PSPC1, THRA, CDC6, GNPAT, GP6, NLGN2, VPS16, CARHSP1, PLCB3, TMPRSS4, LAMP1, ASF1B, CISD3, NUDT16L1, DPYSL5, NADK, CREB3L1,
SVBP, BCAS4, TMEM238, SNRNP200, PBX1, KHDRBS1, HR, LSM14B, DCBLD1, B4GAT1, UBE2J2, RBM10, MCM7, RNASE3, GABARAP, YWHAH, HDAC6, MVB12A, CLSTN1, NCKIPSD, CHCHD6, LUC7L, HDAC1, PLK1, UBAC1,
RBM23, SYNPO, TP53, SEC13, VAT1L, LMNB2, RCAN3, DAG1, S100A4, SH3BP5, EMC10, RRAS, KCNH2, TRRAP, SLC44A2, UQCC3, STX10, SYNGR3, COA1, LONP1, ACAA2, MSRB1, DCPS, LACTB, SDHA,
WWP2, BCAM, PIANP, GNAZ, ANP32E, DEPP1, CCDC9B, TNS1, CSDE1, PHKG2, CADM3, AP2S1, COL8A1, NUBP2, PLCE1, GSTK1, MRPS34, DOK7, DAAM2, CDIP1, ZMYM3, SSBP2, TRPC4AP, MORF4L1, SH3BGRL,
CDC25C, CLSTN3, RAP2B, PAF1, USP25, RUSC1, FBXO44, ALDH1L1, MGST3, EPB41L1, DUSP28, COX7A2, PCIF1, ASRGL1, E2F1, SEPTIN11, DEF8, FDFT1, FAM114A1, PCYT2, CHMP4B, NAP1L1, GNB5, LDHA, C20orf96,
CDC42, HYAL2, HNRNPA1, HLA-C, ACBD7, HBP1, RAD9A, RECQL4, CDK11A, PTPRA, DMAC2, CPA5, BLOC1S6, SARS2, PAOX, TMEM255A, KIF20B, PSD3, KCNMB4, RNF144A, FTO, PRPF8, HNRNPA3, GGTLC2, PNMA6A,
RASSF4, FAHD2B, PGRMC2, SAMD11, RPS28, INPP5J, TMEM25, ATP6AP1, PROC, RBFOX2, FEN1, LYPD6, MEA1, TUBGCP2, ANO10, CHRD, SCRN2, CHID1, MED28, CA12, GNPTAB, CMBL, SF3B3, LAMTOR2, KIF2C,
EIF2S3, NECTIN4, SERTAD4, HP1BP3, SRSF3, IDH3B, YPEL1, DCHS2, PIDD1, MED25, GTF3C5, SEPHS1, P4HTM, EEFSEC, CORO1B, UBE2L6, TSPAN31, GALNT10, RABGGTA, TBC1D5, ALDH16A1, GALNT17, ANP32B, BCL7C, ROMO1,
PCSK1N, HNRNPA2B1, MZT2A, RBPJ, BCKDHA, DSE, GLYAT, MED24, SSH3, SLC12A4, POLR2I, CKAP4, CCDC34, PAXX, RPS11, COMMD1, DKK3, TRA2B, FAM20C, TARBP2, IL18, HACL2, TMPRSS3, DENND5A, SOAT2,
MAGED4, PLAC9, UBTF, SRSF4, PLXNB2, CFH, NAT14, ERGIC3, GOPC, CDK2AP2, RTN3, PRSS2, TRAF7, SET, PACS2, SEM1, RANBP3, ENAH, TRAPPC9, SPATA33, PRPF40B, UQCRC1, HNRNPDL, PEPD, ILK,
CHKB, HIRIP3, TRNAU1AP, RNPS1, EFNA1, CRLF1, SS18, COL18A1, SPSB3, CDK5, ARID1A, NCAPD3, DDX24, TEAD2, C6orf15, EPB41L3, SLC6A4, LSM4, GPR162, THOP1, MINDY4, FANCD2, SERTAD3, NISCH, EI24,
CHTF18, SNAPC1, GALNT2, RING1, CDKN1B, FHL2, TPGS1, POMZP3, SEMA3C, JADE1, ARHGAP35, NUDT15, ALKBH7, GNPDA1, SAMM50, BMS1, ABCD4, CD320, JUP, PTK7, FANCG, SPEG, ATP1B1, HYLS1, RHBDL3,
ATP5F1A, SLC12A5, CYBC1, NPLOC4, CUX1, TKFC, ARHGEF17, MSI2, AHNAK2, EMC9, IFT52, WASHC5, PLA2G12A, CDK5RAP3, SACK1D, SNX7, FAM111A, RAD23B, FBXW5, FAHD2A, TMEM120A, TTC1, NCOA5, DNAJC1, VAMP1,
MEPCE, ATRX, N4BP1, DSN1, NRM, SCLT1, AXIN2, TRIM6-TRIM34, PRKDC, CZIB, SEMA3F, ZNF503, MECR, KHK, TXN2, CBX5, RASGRP2, FANCA, DNPEP, MPND, SNW1, PCBP1, PDPN, SHMT1, MUC1,
UNC119B, CALU, TLE1, IST1, PNKD, TIMM8B, TCF19, SLPI, CIRBP, APLP2, DBN1, UBE2H, ABHD16A, IFFO2, FARP1, APBB1, ATAD5, SPG7, CDK5RAP1, NEIL1, KRT14, GUSB, TAF11, FUCA2, MRC2,
PKIG, JARID2, SREBF1, DYNLRB1
